Organism: Homo sapiens
Source: Harmonizome dataset Carcinogenome Chemical Perturbation Carcinogenicity Signatures
Set type: small molecule perturbation
Association: gene-small molecule perturbation associations by differential expression of gene following small molecule perturbation
Measurement: gene expression by L1000 assay

Increased expression (18):
- PLSCR3 (phospholipid scramblase 3)
- DNMT3A (DNA methyltransferase 3 alpha)
- PFKL (phosphofructokinase, liver type)
- GATD3 (glutamine amidotransferase class 1 domain containing 3)
- CASP2 (caspase 2)
- RBM15B (RNA binding motif protein 15B)
- NOTCH1 (notch receptor 1)
- UBE2G2 (ubiquitin conjugating enzyme E2 G2)
- PWP2 (PWP2 small subunit processome component)
- RBBP5 (RB binding protein 5, histone lysine methyltransferase complex subunit)
- SMU1 (SMU1 DNA replication regulator and spliceosomal factor)
- MYBL2 (MYB proto-oncogene like 2)
- HP1BP3 (heterochromatin protein 1 binding protein 3)
- TRAPPC10 (trafficking protein particle complex subunit 10)
- MFAP2 (microfibril associated protein 2)
- SERPINH1 (serpin family H member 1)
- ZNF124 (zinc finger protein 124)
- MDM4 (MDM4 regulator of p53)

Decreased expression (16):
TM9SF3 ANXA5 ALDH1A1 ISOC1 ACOT9 APOO PSMD10 RAI1 CSF2RA DHRS7B LILRB4 SIL1 DNALI1 AKR7A3 SPAG16 CD63

Gene list: CRCGN015_HEPG2_48H:J21
simazine 11.34 um perturbation at 48 h in HEPG2 (Carcinogenome)
